Silenced gene: SLC43A2
Species: Homo sapiens
Database: CM4AI KOLF21J CRISPRi Gene Perturbation Atlas, Harmonizome

Up-regulated genes (233):
ADAT3, SLC22A1, FAM204A, RGS8, PITX3, NIPSNAP3B, HTR3E, ADRA1D, AMER2, SCAI, SLC6A4, SPMAP1, KCNK2, WDR11, ASB9, ADAP1, FAM240A, SLC9C2, FAM9B, MC5R, SHBG, ZNF683, NUP85, ANXA10, ANAPC5,
PHOSPHO1, NR2F1, FOXRED1, PARL, CCL26, LOC107986837, PNLIPRP3, TNFAIP8, SLC6A18, HIGD1C, TG, SLC39A5, DHRS2, FMN2, HAMP, RPS8, PRDM16, ODC1, TGM7, CLNS1A, FCRL5, TNS3, OR2C1, ASPA, OR10A6,
IGSF1, MEFV, PCDHB4, DIPK1C, PCCA, CBX8, TEKT5, GPR83, F7, TRPM8, GLUL, TTC29, TWIST1, GP1BB, SLC22A16, GJA3, PTPRQ, CLMB, RAB43, CLTC, IP6K3, TUBA3D, MYH13, ABCC3, ATP1A4,
LAMB3, PXMP4, PRL, FKBP1C, APOC4, CAPS, ILDR1, NAA10, PMAIP1, RNASE1, ZNF843, LGI1, LBHD1, MYO16, HNF1B, AKAP6, NCBP2L, ADAMTS17, MAP3K19, TAF7L, EIF4G1, CPA6, CFAP97, GPC6, MAGED4,
CLEC4D, TTC9, SLC39A12, HLA-DQA1, GPR101, SPAM1, EQTN, CORIN, PRELP, GCAT, RBM3, SIX2, C17orf67, ROPN1B, SPMAP2L, ARHGAP20, EGFL6, ZNF429, ZNG1B, GPR21, TMPPE, TMPRSS12, DMRTC1, ADRB1, PCDHGA6,
ELOVL6, CYP2E1, KCNJ15, KLK4, MEIS1, PIK3IP1, LRTM2, GNRH2, PTPN11, C19orf85, GPR61, TTLL2, IKBKE, CCR6, DRC3, BBS5, MAST3, EPHX4, PNPLA1, CDS1, POU2AF1, HTR4, DMTN, HNF1A, C17orf113,
SH2D6, LRFN1, ABI3BP, KCNA6, IL5RA, PPP1R3G, HLF, LST1, TPRX1, ADAD2, OR2J3, DEFB131B, GRIN3B, ZNF835, TFAM, UTS2, ANKRD37, NPHS2, PTPRA, CSPG4, FAM186A, GPX5, DYDC1, TBX15, DPEP2,
LY6L, SLC22A14, ZNF627, CCDC68, GPR179, ZNF442, CYP2C19, TMPRSS15, KCNA1, WT1, CLASP1, WEE1, TMEM235, CD38, SPMIP10, TNPO1, TAS2R31, USP21, RMND5B, ADGRE3, ZNF771, GDPD3, RAD9B, CELF1, KCNK9,
LAMP5, PRODH2, RREB1, CD96, CRYGC, RIMBP2, MPIG6B, REN, NAPSA, SLC11A1, MYL4, TSLIG3C, PROC, AQP1, IDE, COX7A1, CLNK, PSG9, OR9H1, IRX5, RAPSN, SLC44A4, CLEC1A, DRP2, MISP,
CFAP206, SMIM10L2A, ZEB2, SLC26A7, RHOV, C16orf90, EXOC3L1, TBX20
